SIN3A
Homo sapiens, Harmonizome dataset LINCS L1000 CMAP CRISPR Knockout Consensus Signatures

SIN3 transcription regulator family member A. The protein encoded by this gene is a transcriptional regulatory protein. It contains paired amphipathic helix (PAH) domains, which are important for protein-protein interactions and may mediate repression by the Mad-Max complex. [provided by RefSeq, Jul 2008] (NCBI Entrez Gene Database, 25942)

Link: https://ncbi.nlm.nih.gov/gene/25942
Set type: gene perturbation
Association: gene-gene associations by differential expression of gene A following perturbation of gene B
Measurement: gene expression by L1000 assay

Increased expression (250):
LTF, ANO10, DSP, S100A7, S100A9, CSTA, KRT14, TIMM22, TUBB2A, CA2, KRT5, PUF60, SNCA, JMJD6, S100A8, NDRG1, ARG1, RPS4Y1, KRT16, KRT6B, PMEL, PI3, FAM162A, KRT6A, MMP9,
SPINK5, PITX3, CARMIL1, AMDHD2, PERP, LORICRIN, PEG10, SPRR1B, CALML5, S100A2, DCT, TYRP1, DEFB1, PAX5, SIRT3, CLTB, CST7, CYFIP2, AUTS2, CEACAM8, KRT81, TYR, DEFA4, CAMP, HBD,
FTH1, AKR1B10, LYPD3, TCL1A, FXYD2, BTG3, CALML3, FOXG1, TMEM45A, KRT17, SPRR1A, SLC4A1, POU2AF1, TNFRSF12A, LITAF, KRT1, QPCT, MAL, BPI, TUBA4A, H1-0, CD19, SLC2A1, CD9, ELANE,
ATP6V0D1, CD8A, SEC13, MS4A3, CST6, DSG1, CTSG, HSD11B2, ATP6V1H, ALDOA, CD79A, PGLYRP1, FGFR1, CRISP3, SUPV3L1, CIAO3, EREG, S100P, CLCA2, MAST3, DLK1, KRT10, CHCHD7, ENO1, RHCG,
CCN3, ALAS2, CXCL13, TTC3, GALNT1, CD59, CLDN8, MGAM, SLC26A3, CDH1, CDSN, EIF1AY, DNAJC6, PGK1, MPC1, RUNX3, HSPH1, KRT2, MMP8, CYP27B1, FCN1, ACOT7, MALT1, AZU1, FGFR3,
MS4A1, LRRFIP1, USP7, SLC6A8, NVL, POLR2D, SERPINE2, CORO1C, SRD5A1, ATP1B3, RCAN1, CD177, YWHAZ, DDX3Y, NPC2, DAD1, ABHD5, VCAM1, SST, ATP6V1A, LILRA4, SIX2, BCL11A, HMOX1, MAP1LC3B,
SLC25A14, PRTN3, GPM6B, CYB5A, CKAP4, RNF167, TRIM29, LSP1, BCL2A1, MS4A12, GPR137B, PRSS8, NADSYN1, ZNF91, ATP6V0C, DSC1, FCER1A, EPHX1, KYNU, RPP40, KLF6, PCOLCE2, EAF2, TATDN2, SLPI,
FKBP11, KDM4C, ZG16, SLC18A1, DUSP2, DUSP14, GRN, MYO5A, CMPK1, CCR7, CDHR1, AFP, CDK2AP1, SERPINB5, IL1R2, AVPI1, RAB32, PABPC3, MCOLN1, SELENOP, MAP7, GPNMB, PRG2, GOLT1B, CDA,
LGALS2, WDR1, TUFT1, ATP6V1D, MLANA, KCMF1, GPI, CD74, ANPEP, ARPC4, LY6D, PLAGL1, RGS20, DNMT3A, WIPI1, STK17A, SFN, IL7R, PDCD10, HACD2, ARL8B, SUPT5H, LCE2B, PFKP, PDPK1,
TPM4, PLOD2, SOSTDC1, ACTR2, IVL, CA12, IBSP, CXCR3, GDI2, PRAME, HSP90AA1, COG7, RRAGC, SLC45A2, PIP4K2C, PLIN3, KLK7, MPO, SDHAF1, RETN, ATOX1, ASPH, ODC1, LEFTY1, HPGD

Decreased expression (250):
CASP10, MGP, IFIT1, IFI27, AGR2, ISG15, ADGRF5, CFI, ARHGAP29, IFI44L, SPARCL1, VWF, OAS2, TNFSF10, CD93, IFITM1, MX1, SFRP4, NPY1R, RGS5, IFI44, IGF1, IFI6, AQP1, ZFPM2,
TIMP1, ANXA1, ELK3, CHRDL1, TMEM100, MYH11, BST2, GIMAP6, AKAP12, OAS3, IRS1, PLN, ALDH1A1, COL3A1, PTGIS, FILIP1L, CFH, RSAD2, TMEM176B, CD163, FRZB, PDLIM3, ASPN, CES1, ABCA8,
ALDH1A3, DDX60, CAV1, MXRA5, RNASE1, GOLGA8H, ARID4A, MSLN, PDGFC, OLFM1, CHN2, ZBTB20, ESR1, FHL1, TSPAN8, OAS1, CILP, GATA6, CFB, TCIM, ECM2, HERC6, SLC39A8, LGR5, GUSB,
CCNA2, PCMTD2, STON1, MT1E, PLAT, CD302, NLGN4X, CLEC2B, TFPI, LGALS1, TRIM14, IFI16, SPRY1, GIMAP4, TMSB15A, MS4A4A, ACSL5, MFHAS1, IFIT5, XIC, MTUS1, DPYD, PDGFRA, EDNRA, HS3ST1,
SORD, MYO5C, DYNLL1, RHOBTB3, LGALS3BP, IFIT3, PARP12, FSTL1, HERC5, PBX1, ENPEP, ACTA2, HTR2B, IRF9, SAMD4A, XAF1, ASS1, BGN, RAPGEF5, GRK5, CDH5, APOLD1, HSPB8, ATP1A2, PAN2,
NR2F1, MYOF, LIPG, C7, CPVL, PTP4A3, THBS4, SLC24A3, GALC, PODXL, NID2, IFITM3, TRIM22, SYNM, APLNR, ISLR, MECOM, DCN, SLCO1B3, LSM5, MYLK, KRT19, HOXC6, MAFB, MX2,
NT5E, ALDH1A2, TSPAN13, LMO2, GBP1, MYBPC1, MYRF, NEFH, KLHL41, LGALS13, DAPK1, CXCL11, TNNT1, PSMB8, RIGI, CDC20, VCAN, TSPAN7, NDNF, HIP1, ADIRF, C2CD5, CCN2, KANK2, DUT,
MGLL, NUP85, FLT1, DUSP5, TNNC1, LDB2, DNAJA3, HOPX, RHOBTB1, LUM, TAGLN, GUSBP3, ADH1B, PDLIM5, HOXB6, COL14A1, FEZ1, PCDH17, TENM1, ZNF22, IL33, MMP7, ABLIM1, C1R, PLAAT4,
PIK3C2B, COL15A1, HSD17B6, AHR, CLIC5, SAMHD1, POLE2, MSMB, NELL1, TCF12, STAT6, RTP4, KCNJ16, VPS13A, LHFPL6, MYL1, ANOS1, FCGR2A, SPARC, RUFY3, CSTF2T, CYP1A2, MERTK, DCHS1, CALCRL,
COL1A2, PDGFRL, SLC35E2B, MET, SMPX, ACTG2, CTSK, C3, PLXDC1, EEF1A2, ITGA4, ATP2A2, RARRES1, NR2F2, OGT, AMOTL2, BTG2, PTGER2, PCTP, COL10A1, MYOT, MTMR11, PTPRN2, ANXA6, PLSCR1
